Organism: Homo sapiens
Source: Enrichr library LINCS L1000 Chem Pert
Set type: genes differentially expressed after treatment with a drug or compound
Resource: https://clue.io/

Up-regulated or higher (33):
ABHD4, AKR1C2, AKR1C3, ASS1, BAMBI, CADM1, CDKN1B, CITED2, CLIC3, DAPK1, EFEMP1, EPHX1, FGFR2, FZD7, GLUL, GPNMB, GRAMD2B, HMGCR, HSPA1A, ID1, ID3, IL1R1, IL1R2, MEIS2, MXI1,
NFKBIA, OBSL1, OSR2, PLPP3, PLXNB2, RXRA, SERPING1, TULP3

Down-regulated or lower (100):
KRT23, ITGA6, PMAIP1, HGF, IGF2BP3, PIP, NT5E, DEFB1, TLR4, TMEM158, CTSG, RNASE3, PTGER4, IFI16, COL6A3, HMGA1, ISG20, SPRY2, DUSP4, VCAN, FOSL1, SPRY4, ALOX5AP, FABP5, DPYSL3,
STX1A, AREG, EREG, FABP4, CXCL8, HBEGF, MAFF, AZGP1, F2RL1, TCN1, CEACAM1, FBP1, SCGB2A2, TFF3, CHSY1, CX3CR1, TNC, CXCR4, PTPRN2, OLFM4, PTHLH, SOX9, CCND1, PDGFC, PHLDA1,
EGR3, SLIRP, PLAUR, STK17A, STEAP1, ETV1, PHLDA2, ARHGDIB, NAV3, PLAT, IKZF1, CCN2, DCBLD2, SPRED2, ANO1, HMGA2, TM4SF1, MAP7, MYC, LIF, HBB, ALDH1A3, EPHA2, CCL20, TGFBR2,
TFF1, GASK1B, CRYBG1, VAV3, MCL1, CXCL1, UGT2B28, CD24, IL7R, SRGN, PTX3, IGFBP7, LGALS1, ADRB2, KCNJ15, IER3, TACSTD2, DUSP5, ELK3, NETO2, COL4A1, PRNP, SRPX2, NKX3-1, DUSP6

Gene set: LJP005 MDAMB231 3H-trametinib-0.12
